Organism: Mus musculus
Source: Enrichr library RNAseq Automatic GEO Signatures Mouse
Set type: genes differentially expressed between conditions of a GEO RNA-seq study

Up-regulated or higher (250):
2510009E07Rik, Abat, Abcb1b, Acaa1b, Acta2, Actg2, Actr2, Actr6, Adam9, Adcy2, Adh1, Adh7, Afap1l1, Afg1l, Ak1, Akap12, Hap1, Arhgef9, Arnt2, Dok1, Asph, Atg9b, Atp11c, Atp1b1, AW822252,
Azin1, Barx2, Bbc3, Bfsp2, Bmp1, Bst2, Btg2, Ca2, Carhsp1, Ccn1, Ccng1, Ccp110, Cd55, Cd59a, Cd81, Cdc34, Cdv3, Celf5, Clca2, Clca3a1, Cmtm3, Cnn3, Cnot7, Cntfr, Cobll1,
Colq, Cpe, Cpt1c, Cpz, Crhr1, Cryab, Csnk1e, Csrp1, Dab2, Dbn1, Dcph1, Ddit4l, Ddx60, Dglucy, Dhh, Dhx40, Diaph3, Dixdc1, Dmrtb1, Dnajc10, Dpysl2, Dpysl3, Dusp7, Eda2r, Efhc2,
Ehd4, Elf3, Emb, Epdr1, Ephx1, Eya2, Fads1, Fam120a, Fam163b, Fam216a, Fas, Fbln5, Fbxw9, Fermt2, Fhl1, Fhl2, Fhl3, Fjx1, Fut4, Gca, Glipr2, Glrb, GM20678, Gm44911, Gpsm1,
Gria3, H1f0, Hdgfl3, Hoxb3, Hspb2, Ifi44, Ing5, Inka2, Inpp5d, Insyn1, Insyn2a, Irf7, Irgm1, Irx6, Isg15, Jdp2, Jph2, Kcne5, Kcnh7, Khdrbs3, Laptm4b, Large2, Lbh, Lgals3bp, Lmod1,
Lrch2, Lrrn2, Lsm12, Map3k14, Mark1, Matn1, Mcam, Minar2, Mmd, Mmp13, Msn, Msrb3, Mtf2, Mturn, Mybl1, Mybpc1, Myl9, Myof, Ndfip2, Nfam1, Nfyb, Nkx2-9, Nlrc5, Npnt, Nrg1,
Nt5e, Oas1a, Oasl2, Padi3, Pald1, Pard6g, Parp10, Parp12, Parp14, Pde10a, Pdpn, Peg10, Peli2, Phlda3, Phldb1, Pid1, Pierce1, Plcg1, Plekhh2, Plekho2, Pmaip1, Podn, Prcp, Prkcd, Prom1,
Pros1, Prrg1, Psip1, Ptp4a3, Ptpre, Pxn, Qsox1, Rab30, Rab8b, Rai2, Rap1a, Rasl11a, Rassf3, Rbfox2, Rbm38, Rnf168, Rnf2, Robo3, Rprm, Rrm2, Rsad2, Rtp4, Samd4, Schip1, Scn1b,
Scube1, Sec23a, Sema3c, Sema3d, Serpina3h, Serpine2, Sertad4, Sh3bgrl2, Shisa4, Skp2, Slc19a2, Slc25a48, Slc2a4, Slitrk5, Snn, Snrpa1, Sp100, Spred1, Stk32a, Syde1, Tagln, Tdrp, Tgfbi, Tmem183a, Tmem184c,
Tmem43, Tpm1, Tpm4, Trim7, Triobp, Trp53inp1, Trpm2, Tspan2, Tuba1a, Tubb6, Ube3c, Unc5b, Usp18, Vps50, Vsnl1, Wasf1, Wdr35, Wipi1, Wnt9a, Wwtr1, Xaf1, Xkr5, Zbp1, Zfp365, Zfp697

Down-regulated or lower (250):
1600014C10Rik, 5730455P16Rik, Aadacl2fm1, Abca7, Abhd14b, Acsf2, Acsl5, Actr1b, Acvrl1, Adamtsl5, Adck2, Afap1l2, Aldh1b1, Aldh3b2, Aldh6a1, Aldoc, Ap1g2, Arl15, Armh4, Aspg, Atf2, Atg4b, Atp6-ps, Atp6ap2, Atp6v1a,
Atxn7l3b, BC017643, Bckdk, Bgn, Blcap, Bnipl, Cab39, Hpca, Camk1g, Camkk1, Camkv, Capn6, Casp2, Ccdc191, Cdk10, Cds1, Cercam, Cers3, Chfr, Ckmt1, Cldn1, Clip4, Clns1a, Cntnap1, Col8a1,
Cops7a, Coq5, Cpq, Cracdl, Ctdspl2, Cyb5d1, Cyfip2, Cyp2w1, Dcaf12l1, Dhcr7, Dmkn, Dnah1, Dnah7b, Doc2b, Dusp22, Eef2k, Elmod1, Enox1, Entpd4, Entpd4b, Epb41l1, Ercc4, Erlin2, Ets2, Fbxo8,
Flywch1, Fndc1, Fndc5, Fosl2, Galnt16, Get1, Gli1, Gm28437, Gm28661, Gm2a, Gm38392, Gm8113, Gmcl1, Gng4, Gpld1, Gpr157, Gramd1c, Gsta2, Gstm1, Gstt3, H60c, Hcar2, Hif3a, Hook1, Hoxc13,
Hps1, Hsd17b7, Icmt, Id2, Igfbp5, Il1rn, Il36rn, Inafm1, Irx1, Jpt2, Kcnh3, Kcnj15, Kcnn1, Kctd12, Knop1, Krcc1, Krt1, Krt16, Krt77, Laptm4a, Ldb2, Leprot, Lhx2, Lingo1, Lpar5,
Lpcat2, Lrfn1, Lrrc61, Lrrc8b, Lrsam1, Ltbp3, Ltbr, Luc7l3, Ly6g6e, Fez1, Mafb, Mapk9, Mfn2, Mgll, Mrm1, Mxi1, Naf1, Narf, Ncam1, Ndst2, Npbwr1, Nrp2, Nxt2, Ogn, Ormdl1,
Oxct1, Pacs2, Pax9, Pbxip1, Pcdh10, Pcyox1, Pcyt1a, Pdzd2, Penk, Perp, Pik3c3, Pitpna, Pkp1, Pla2g4a, Plet1, Pls1, Pnpla3, Pnpla8, Pof1b, Pon2, Postn, Ppm1a, Ppm1f, Ppp1cb, Prc1,
Prickle1, Prkcz, Prrg3, Ptch1, Pycard, Rab11fip2, Rab11fip5, Rab3d, Rad23b, Rcan1, Rflnb, Rfwd3, Rmi2, Rnf208, Rnf4, Rnft2, Rnh1, RP24-545I11.1, S100a16, S100a9, Samd10, Sec14l4, Sema5a, Senp7, Serpinb3c,
Sfr1, Sh3rf2, Shtn1, Sike1, Slc25a19, Slc25a24, Slc36a1, Slc44a2, Slc47a1, Slc7a4, Smap1, Sox6, Spag9, Stc1, Stim1, Strn3, Stx6, Sypl1, Syt1, Syt7, Tbc1d13, Tbc1d9b, Tdrd1, Tef, Thbs2,
Tmem268, Tmem41a, Tmprss13, Tns3, Tor4a, Traf3, Trappc10, Trim37, Trmt2b, Trp53rka, Trpm1, Txnrd1, Uqcr10, Usb1, Usp4, Vopp1, Wbp1l, Wnk4, Zbed4, Zfp551, Zfp783, Zfp946, Zhx2, Zrsr2, Zwint

Gene set: Unravels Complexities Rho Gtpase GSE123047 1
Study: GSE123047
